Organism: Homo sapiens
Source: Harmonizome dataset Carcinogenome Chemical Perturbation Carcinogenicity Signatures
Set type: small molecule perturbation
Association: gene-small molecule perturbation associations by differential expression of gene following small molecule perturbation
Measurement: gene expression by L1000 assay

Increased expression (21):
- SSBP2 (single stranded DNA binding protein 2)
- INPP4B (inositol polyphosphate-4-phosphatase type II B)
- IKZF1 (IKAROS family zinc finger 1)
- ABCC5 (ATP binding cassette subfamily C member 5)
- CIAO3 (cytosolic iron-sulfur assembly component 3)
- LCN2 (lipocalin 2)
- CCNF (cyclin F)
- NFIL3 (nuclear factor, interleukin 3 regulated)
- NUDT9 (nudix hydrolase 9)
- STK10 (serine/threonine kinase 10)
- CXCR4 (C-X-C motif chemokine receptor 4)
- TIAM1 (TIAM Rac1 associated GEF 1)
- MAP7 (microtubule associated protein 7)
- ABHD6 (abhydrolase domain containing 6, acylglycerol lipase)
- UBR7 (ubiquitin protein ligase E3 component n-recognin 7)
- UBQLN2 (ubiquilin 2)
- STX1A (syntaxin 1A)
- HERC6 (HECT and RLD domain containing E3 ubiquitin protein ligase family member 6)
- PRR15L (proline rich 15 like)
- VPS28 (VPS28 subunit of ESCRT-I)
- ADAT1 (adenosine deaminase tRNA specific 1)

Decreased expression (14):
NGRN, IARS2, RFC2, NRIP1, ELAC2, TLCD3A, CAB39, RNF167, LRPAP1, TXNDC9, CCNB2, HMGCS1, OXA1L, CCP110

Gene set: CRCGN013_HEPG2_24H:C04
4-nitroanthranilic acid 5.07 um perturbation at 24 h in HEPG2 (Carcinogenome)
